Organism: Rattus norvegicus
Source: Enrichr library DrugMatrix
Set type: genes differentially expressed in rat or human cells and tissues after a compound
Resource: https://ntp.niehs.nih.gov/drugmatrix/

Up-regulated or higher (313):
Abcc2, Abtb2, Acadvl, Acox2, Acsl3, Adi1, Adora3, Adra2b, Akap4, Akr7a3, Alb, Aldh6a1, Apcs, Apoa1, Apoa2, Apoo, As3mt, Asgr1, Atp1b3, Atp5f1a, Atp5f1c, Atp5f1d, Atp5mf, Atp5pb, Atp5po,
Babam2, Banf1, Bcap31, Bkgd, Bola1, Brk1, Bsg, Btf3, Btf3l4, Bud31, Bzw1, C18h18orf32, C2, Ccs, Cct2, Ccz1, Cd63, Cdc42, Cdc50a, Cela1, Cept1, Chchd3, Chordc1, Chpt1, Ciao2a,
Cib2, Cks1b, Clpx, Clu, Cmbl, Commd6, Comt, Coq3, Cox14, Cox19, Cox7b, Creld2, Crem, Crot, Csnk1d, Cyb5a, Cycs, Cyp1a2, Cyp2a2, Cyp2c22, Cyp2c6, Cyp3a18, Cyp3a23-3a1, Dapk1, Ddc,
Ddx50, Dio1, Dnajc15, Dph3, Dram2, Dus1l, Eef1b2, Ehhadh, Eif2s1, Eif2s2, Eif3g, Eif4a1, Eif5, Enpp3, Ephx1, Esd, Fabp1, Fabp7, Fam162a, Fkbp11, Fmc1, Fndc3a, Fos, Foxa1, Gc,
Gch1, Gclm, Gdi2, Gemin6, Gk, Glyatl2, Gnpnat1, Grhpr, Grpel1, Gsta2, Gstm1, Gsta3, Hacl1, Hadhb, Havcr1, Hikeshi, Hp, Hprt1, Hsbp1, HSD3B, Hspe1, Icam1, Id3, Igfbp2, Isca2, Kcna2,
Kynu, Lactb2, Lage3, Lamtor2, Laptm4b, Ldhal1, LOC302085, Luc7l2, Manf, Map2k5, Mbl1, Memo1, Mgmt, Mgst1, Mmp2, Mpc1, Mrpl14, Mrpl16, Mrpl17, Mrpl32, Mrpl41, Mrpl42, Mrpl53, Mrps14, Mrps23,
Mrps28, Mrps33, Mrps35, Mrps5, Mrps7, Msrb1, Mterf4, Mtx2, Naxd, Ndufa5, Ndufb11, Ndufb5, Ndufb8, Nedd8, Nfe2l2, Nipsnap3a, Nlgn2, Nme2, Nptxr, Nrep, Nubp1, Nudt7, Osbpl9, Osgin1, Pabir1,
Park7, Parp16, Pcbp1, Pdcd2, Pdcd6, Pdcd6ip, Pecr, Pfdn1, Pfdn5, Pgrmc1, Phpt1, Pnrc2, Pold4, Pop5, Ppcs, Ppp1ca, Ppp4r3a, Prdx1, Prdx2, Prdx4, Psma1, Psma2, Psma4, Psma5, Psma6,
Psmb2, Psmb4, Psmd11, Psph, Pxmp2, Qsox1, Rab11a, Rab5if, Ran, Rbbp7, Rbis, Rcl1, Rdh16, RGD1309362, RGD1561181, Rnls, Rpl10, Rpl10a, Rpl12, Rpl13a, Rpl21, Rpl23, Rpl32, Rpl35a, Rpl39,
Rpl6, Rps10, Rps11, Rps15, Rps17, Rps19, Rps20, Rps3a, Rps5, Rps6, Rps7-ps20, Rps8, Rpsa, Rsl1d1, S100a16, Sar1b, Sars1, Sdf2l1, Sdf4, Sec11c, Sec23b, Selenof, Selenoh, Sephs2, Serp1,
Serpina3c, Serpina3n, Shfl, Skic8, Slc22a1, Slc22a18, Slc29a1, Smad5, Smim26, Smpdl3a, Snrnp25, Snw1, Snx2, Srsf5, Ssr2, St3gal6, Suclg1, Tacr1, Tbca, Tceal8, Tcp1, Tgoln2, Timm10, Timm10b, Timm23,
Timm8a1, Tm4sf4, Tmed10, Tmem11, Tmem126a, Tmem135, Tmem14c, Tmem205, Tmem208, Tmem256, Tmem97, Tmt1a, Tspan12, Ttc1, Ttc13, Tubb4b, Txn1, Uba2, Uba3, Ubl3, Ubqln1, Ugdh, Ugp2, UGT1A6, Ugt2b15,
Uqcc2, Uqcrc2, Uqcrh, Uxt, Vdac3, Vmp1, Vps29, Vps51, Washc3, Yipf1, Ywhah, Zfp36l1

Down-regulated or lower (287):
Ndufs7, Ip6k1, Grn, Aldh3a2, Oas1k, Psmc2, RGD1564906, C1qa, Sdc2, Pemt, Rab29, Stat2, Acads, Scarb1, Pkdcc, Sparc, Wbp1l, Sumo3, Acly, Pck1, Ece1, Pon1, Furin, RGD1565157, Acsl1,
Abcc6, Orm1, Cavin3, Prodh1, Mvd, Fetub, Cdo1, Agpat2, Ephx2, Dgat2, Ndufaf8, Mtarc2, Pigr, Plk2, Acad8, Etfb, Itm2c, Dhtkd1, Echdc1, Stard10, Cbr4, Xpo7, Nrbp2, Serpina11, Dcxr,
Pgam1, Tram1, Egfr, Csad, Azgp1, Atp5mc2, Cideb, Pbld1, Gbe1, Gls2, Col4a1, Phb2, Smpd1, Tyrobp, Pgap6, Clec4f, Upb1, Arap1, Mgat4b, Adtrp, Eef2, Tsc22d1, Dpyd, C4bpb, Vtn,
Serpina3m, Hmgcs1, Copb2, Alas2, Pitpnb, Ppp2ca, Tfam, C1qbp, G0s2, Psmg1, Hsd17b2, Rnase4, Selenbp1, Akr1c14, Cpb2, Txndc15, Msmo1, Fmo5, Ifngr1, Raly, Usp5, Fkbp1a, Lcat, Zfhx4, Apoa5,
Apoc1, Aspg, C3, Dusp3, Cox5a, Nr0b2, Wdr13, Tmbim6, Alcam, Stac3, Glul, Atp1b1, Tmem176a, Adipor2, Cfi, Polg2, Cyp2e1, Araf, Cxcl12, Maob, Pmpca, Selenop, Copz1, Snx3, Fasn,
Nme1, Hpn, Cyp4f6, Herpud1, C13h1orf115, C1qc, Haao, Tob2, Fads1, Plaa, Cd302, Bmp1, F10, Kdelr1, Lsr, Alad, Bri3, Sptbn1, C1qb, Stap2, Sult1a1, Akr1a1, Fads2, F5, Csrp1,
Pcolce, Ppp1r3c, Phlda3, Npc2, Cyp7a1, Itih4, Psme4, Plpp3, Acadl, Sqor, G6pc1, Tmed9, Cyp51, Hsd17b6, Ak3, Use1, Mfsd2a, Ethe1, Ldha, Prodh2, Ca5a, Mpp1, Gjb1, Hnrnpk, Lamp2,
Nudt4, Ca3, Slc25a3, LOC120101643, Psme2, Hrg, Abcb11, Hmga2, Itih3, Gda, Asgr2, Macrod1, Mpnd, Tst, Tat, Depp1, Sult2a1, Irf7, Retsat, Reep6, Avpr1a, Adhfe1, Fbxo7, Srd5a1, Slc19a2,
Ftcd, Ppif, Slc25a10, Rarres2, Tpt1, Acss2, Mogs, Sod2, Smim14, Gnmt, Otc, Mgat1, Macroh2a1, Acadm, Dmgdh, Napa, Pyroxd2, Fbxo9, Serpina10, Lamtor4, Rdh7, Pdlim1, Fth1, Bckdhb, Lipc,
Jtb, Tprg1l, Serping1, Rbp1, Spp2, Ndufa3, Pah, Fcna, Urah, Cyp2f4, Baat, Plbd2, Fgb, Nit2, Sdhb, Fbp1, Nsdhl, Acy1, Apoe, Samm50, Wbp2, Ctss, Acaa1b, Uso1, Mrfap1,
Pnp, Zdhhc16, Cldn3, Gamt, Ahcy, Shmt2, Pdia5, Serpind1, Mst1, Nit1, Atp5mc3, Ctdsp1, Ttn, Foxa2, Cbs, Sft2d2, Adh1c, Sod1, Plg, Sult1e1, Fahd2a, Ebp, Prph, C4bpa, Ang,
Dhrs3, Eci3, Mat1a, Il33, Pmvk, Stat3, Cd74, Ybx1, Ccl6, Dpp4, Mvk, Cp

Gene list: Dimenhydrinate-165 mg/kg in CMC-Rat-Liver-3d
